Organism: Homo sapiens
Source: Enrichr library L1000 Kinase and GPCR Perturbations
Set type: genes differentially expressed after knockdown, knockout, mutation or overexpression of the named gene
Resource: https://clue.io/

Up-regulated or higher (300):
ABCA2, ABCB11, ABCG4, ABHD18, ABI2, ACKR5, ACOT8, ACOX1, ACTR8, ADAM12, ADAM22, ADAMTS7, ADAMTSL4, AGMAT, AKAP13, AKAP4, ALS2CL, ALX3, ANP32A-IT1, APC, ARHGAP1, ARHGAP11A, ARVCF, ASMT, ATF6B,
ATG4B, ATP9B, BBC3, BFSP2, BICD1, BICDL1, BICRA, BIN3-IT1, BMP3, BMX, BUB1, C14orf93, C1orf35, CACTIN, CADM4, CAMKMT, CAPN10, CASP3, CD44, CD8B, CDC25C, CDK10, CDK13, CDKL2, CELA2A,
CELF3, CEP152, CEP41, CHRNA5, CMKLR2, CRABP2, CRYAA, CYLC1, CYP2U1, CYP4A11, CYP4A22, DCAF7, DCC, DDR1-DT, DDX28, DGCR8, DHX34, DMWD, DNM1, DUS2, DUX1, DYM, DYNC1LI2, ECE1, EDN2,
ELAC1, ELP6, EMC3, ERBB3, EWSR1, EXOC3, EXOC7, FAABTP, FAM120C, FBXO24, FGF23, FLJ21369, FNTB, FOXC2, FOXH1, FZD3, GARNL3, GDF2, GDNF, GIN1, GNB3, GPATCH8, GRIK5, GRTP1, GSTCD,
H2AC13, H2AJ, H3-4, HCRT, HDAC6, HNF4G, HOMER2, HOXD3, IGHG1, IL21, IQSEC3, ITFG2, JRK, KATNBL1, KCND1, KCNJ13, KDSR, KIAA0408, KIF24, KIF2A, KLF17P1, KLHL11, KNL1, KSR1, LFNG,
LINC02249, LOC100294145, LPL, LRAT, LYZL6, MAPK14, MAPK8IP1, MAST2, MAT2A, MED16, MGAT5, MOCS3, MRPS11, MTCL2, MTNAP1, MTUS2, MVK, MYF5, MYH7B, MYOD1, MZF1, NACA, NACA2, NAV3, NCAPD2,
NCBP1, NCKIPSD, NDUFAF7, NEUROD4, NGDN, NPHP1, NPHS1, NT5E, NUP188, OGFR, OR3A2, ORC1, OSGEPL1, P4HA2, PADI1, PAFAH1B1, PAQR5, PAX8, PCDHA2, PCDHB11, PCDHB17P, PCSK6, PDC, PDCD1, PDE6H,
PGK2, PGP, PKD2L2, PLCG1, PLCH1, PLK4, PLOD3, PLP1, PLXNA1, PMCHL1, PNLIP, POLD1, POLR1HASP, POM121, POM121L2, POU6F1, PPARA, PPEF2, PPFIA3, PPIA, PPP2R1A, PPP2R5A, PPP2R5D, PRELID3A, PRKAR1B,
PRMT2, PRPF31, PSKH1, PTENP1, QTMAN, RAB11FIP3, RAB40AL, RAB40C, RAB5A, RANBP1, RAP2B, RAPSN, RECQL5, REPS1, RFXAP, RNF8, RPL17, RPL32, RPL39, RPS14, RPS15A, RPS23, RPS28, RRAGB, RXRB,
SAA3P, SAFB, SCAND2P, SCN7A, SFSWAP, SGTA, SIGLEC8, SLC22A17, SLC38A1, SLCO1A2, SMIM14, SMIM8, SNORA21, SNRNP70, SNTB2, SNX7, SPATA1, SPO11, SRP14, SRPX2, STK11, SYCP1, SYF2, SYN3, TADA2A,
TBR1, TEX13A, TIMM22, TLCD3A, TMEM43, TMEM70, TNN, TOP3A, TRIM15, TRIM31, TRPC3, TRPC5, TSBP1, TSEN2, TSKS, TSSK1B, TTLL3, UBTF, UNC45A, USH2A, USP22, USP53, VEZT, VN1R1, VPS37A,
VPS50, WDHD1, WDR74, WRAP73, XPNPEP1, XRCC1, YY2, ZBTB14, ZCCHC4, ZFP37, ZKSCAN5, ZNF112, ZNF174, ZNF236, ZNF248, ZNF355P, ZNF362, ZNF442, ZNF480, ZNF609, ZNF667, ZNF671, ZNF695, ZNF696, ZSCAN12

Down-regulated or lower (300):
POLM, SHFL, TNK1, OR5I1, SOX10, GNA12, KCNQ3, NPAP1, BPY2, ROCK2, PCDHA5, SCRT1, DIPK1A, PSG11, DNAH2, POLR3K, GCM1, SSX3, TRBC2, ETV2, CIITA, DMTN, PCGF1, SSTR5, POLR2A,
SOCS3, ZNF44, ASB1, MKRN7P, PACRG, ACAP2, CAMSAP2, PLEKHM1, PARVB, TEX41, SLC25A6, AP5Z1, IL36R, RBM12B-AS1, GSTM4, FOXM1, ITCH, SEC14L3, CCDC9, COQ6, GPR107, GRIA4, HCG4B, VWA7, SLC16A8,
SLITRK2, WNT1, SSX7, OR2H2, FERRY3, UCN, RDH8, ETV4, MAFB, FOXE3, DHX57, APOOL, GDF15, CAPN2, NF2, BTG4, DCTN1, MR1, ASPH, FAM76A, AGFG2, USP20, C3orf36, HRH3, YIPF6,
OR1F1, RUBCN, LY9, ACSBG2, EEA1, GNRH2, RASGRP2, PIP5K1B, OR2F2, URB1, USP29, OXCT2, SYT12, AOC2, ASMTL-AS1, RFNG, WNT7A, ENOPH1, LPCAT3, OR2S2, C2orf42, MAPK4, FAM90A1, RGS12, TICAM1,
OPRL1, KRTAP5-9, OPRD1, XCR1, POFUT2, KLHL35, SCFD1, BTBD7, ZBP1, FGF16, TCF20, OR2J2, ULK4, GFER, LOC80054, SIGLEC5, RTEL1, ZNF764, ZNF41, YLPM1, VSX1, AHCYL1, IFI16, GCFC2, TPI1,
RPS2P45, LYRM9, AKAP3, ZNF638, JPH2, HCFC1, PRKAG2, OR7C1, TAS2R9, MAPK8IP3, CUL5, CSH1, CCDC33, SMIM2, COG5, IGKV1D-8, TEX13B, ST3GAL4, SLC6A5, VAV3, TP63, HOXD9, TOP2A, ZNHIT6, BLZF1,
NFU1, GAL, WRNIP1, MLF2, SHANK2, TRIP11, COL19A1, ZWINT, TRPM2, OCM2, NR3C1, ABCD4, YIF1B, SEC14L4, MAP1A, LHB, FUT5, AP5S1, TEX11, KIR2DL2, CDK17, LAP3, KIR2DS5, OR6A2, RABIF,
CSHL1, NAGLU, STAMBPL1, TSR3, ZNF254, OSBPL10, ZFR2, GNAT3, PPY2P, SMG6, BTN1A1, ESS2, VPS54, NCR1, SLC25A4, TPP2, ADCYAP1R1, FOXN1, FOXD2, LRRC8E, CDC42EP1, DBT, OR52A1, MIP, HPS1,
SLC25A30, FAM110D, TERF2IP, SSX1, CFAP74, MOS, ZNF276, HCG4, RUSF1, CCDC82, OTUD7B, TNFRSF1A, GTPBP1, RAP1GAP, FSHB, RPN1, MINDY2, LINC00474, GABRR2, TP53I11, UTP25, OBP2A, KRT38, STAM2, SEPTIN10,
CSH2, RAPGEF2, CCN1, ZBTB25, SCNN1G, GH2, UBOX5, KCNK13, SPRED2, AMOT, XRCC6, CCR8, CHRNB4, HS3ST3B1, ZNF506, KCNH1, LOC100507424, TRIM46, MMP20, ITGB8, BRD7P3, NCLN, OVOL2, HOXD12, CSN2,
NENF, SIX6, ABL2, AMBN, GCGR, PLA2G6, ZNF669, KRT19P2, TAB1, KCNMB2, PACC1, MAGEC2, H2BC11, GNAT1, EIF2D, ZAP70, FOXL1, SUPT6H, MYH15, FGF21, SH2B1, THOC5, SLC7A4, ADIPOR1, SCIN,
RIOX2, RGSL1, TAAR2, FBXL18, RXFP3, PSME4, KRTAP1-3, FRMD4B, NEK1, ENTPD7, MGRN1, RNF40, GHRHR, COPS7A, TFDP3, HLCS, NPHP4, LOC730227, ESRRB, LILRB1, TUBB1, MBL1P, SDC1, PICALM, CHAT

Gene list: CDK5 knockdown 96h HCC515
